Organism: Homo sapiens
Source: Harmonizome dataset Carcinogenome Chemical Perturbation Carcinogenicity Signatures
Set type: small molecule perturbation
Association: gene-small molecule perturbation associations by differential expression of gene following small molecule perturbation
Measurement: gene expression by L1000 assay

Increased expression (17):
ATP11B, LCN2, SLC27A3, MAPKAPK5, CHMP6, PRKCH, LOC122526780, STK10, KIF20A, CCNF, IKZF1, BIRC2, PNKP, ADGRE5, HERC6, INPP4B, KIFBP

Decreased expression (14):
- IARS2 (isoleucyl-tRNA synthetase 2, mitochondrial)
- GTPBP8 (GTP binding protein 8)
- SLC7A5 (solute carrier family 7 member 5)
- DNTTIP2 (deoxynucleotidyltransferase terminal interacting protein 2)
- TLCD3A (TLC domain containing 3A)
- CNDP2 (carnosine dipeptidase 2)
- CDC20 (cell division cycle 20)
- HERPUD1 (homocysteine inducible ER protein with ubiquitin like domain 1)
- RPS4Y1 (ribosomal protein S4 Y-linked 1)
- PKIG (cAMP-dependent protein kinase inhibitor gamma)
- CD320 (CD320 molecule)
- DDX3Y (DEAD-box helicase 3 Y-linked)
- WASHC4 (WASH complex subunit 4)
- LDHD (lactate dehydrogenase D)

Gene set: CRCGN014_HEPG2_24H:N11
aroclor 1016 38.8 um perturbation at 24 h in HEPG2 (Carcinogenome)
